Organism: Homo sapiens
Source: Harmonizome dataset LINCS L1000 CMAP Chemical Perturbation Consensus Signatures
Set type: small molecule perturbation
Association: gene-small molecule associations by differential expression of gene following small molecule perturbation
Measurement: gene expression by L1000 assay

Increased expression (255):
HLA-DPA1, EPRS1, TPM1, HLA-DQB2, ADCY7, CD207, HLA-DQA1, PIP, GABRG3, TENM4, HLA-DMA, LPAR3, MYOF, CLIP1, ANOS1, KRT38, SLAMF1, SLC9A7, TRIO, LIMCH1, PAM, DUOX1, CPLANE1, KLF8, VIM,
CELSR1, ELOVL5, SCTR, ATM, ATP2C2, POGK, HLA-DRA, CDK2, ACACA, ARHGEF26, SERPINB3, TMEM97, TOX, STAC, EMP2, SMPDL3B, HMBOX1, DOCK10, MMP27, RPN2, TMEM109, HLA-DRB6, DOCK9, NUP205, UST,
ME1, FBXW10B, PABPC1, TBCB, SCRN3, ZBTB24, CER1, SIPA1L1, TOMM20, MGST2, LINC01278, SLC39A8, TLR2, GALC, IL3, RPL23AP32, FSTL1, SSR2, BTF3, ATG10, ITPR2, RPL4, NEDD4L, LRRC8B, LRAT,
SFTPD, ZNF750, OR2B2, CD33, TLR5, LINC01963, ANXA2P2, MCCC2, MUC1, SSPN, ZNF239, HEG1, FIG4, PDE6B, ALDH3B2, PPME1, CYFIP1, ROR1, HOXB2, SOAT1, CST2, SF3B1, ASTN1, AGMAT, RET,
RBM39, MYOC, GPR75, UCP2, VDAC1, VLDLR, THBD, MYEF2, KIF13A, NAA11, ZIC4, TRPV1, NFATC1, ARMCX2, TTC28, SCAMP3, APAF1, WWC3, AFAP1, KCNS3, PPFIBP2, MAN2B2, PPT2, AHCYL2, MAN2A1,
RAB38, RAI14, SEC63, YTHDC2, SORBS2, HTATIP2, EZR, ANKS1A, SLC35F2, PRKN, DCAF17, TRPM2, HTN1, CST4, CD53, RBMY2FP, CTNNA1, CD86, SLCO2A1, GAGE1, JCHAIN, LPO, SEC31A, FAM168A, ACADL,
LAMP3, PRKX, DAB2, PHF3, RAB6A, STATH, KTN1, LRP2, CST1, ZFP2, XPOT, MYO9A, RACK1, RGS1, KAT7, NPVF, FLOT1, TNNI3K, RRAGB, ADAMTS20, PAPPA2, MAGEA4, SMR3A, CBX1, PRSS12,
SCIN, MSN, CDH1, SUOX, PTER, KRTAP1-3, HLA-F-AS1, LRIG1, PTK2, ZNF93, TTC13, RSF1, HNRNPU, DNAH2, CDHR1, MORC4, PSG9, ZSCAN18, PDE12, DRICH1, ATP6V0A4, MTMR2, SGMS1, NAGA, L3MBTL1,
DDX60, MBTPS1, NLGN1, MDFIC, ZNF23, GP2, PPP2R3A, OLFML2A, PCDHB1, TNIK, TTLL1, TAS2R7, CLN3, ARMCX1, BCLAF1, RARS2, GRIA2, ZNF573, EP400, MBD1, DYM, CIT, CMA1, MDN1, CLIC4,
B3GALNT1, OR52A1, MYH10, MAGIX, HSD17B4, SNHG3, EVC, USP24, PDS5A, GLRB, SPAG6, PDIA6, MED17, AHR, NUDT13, SMIM2, FOXF2, ADGRF5, SOX11, HLA-C, ZNF83, FRMD4A, ZMYND8, NXN, SNX19,
PSG3, KRTAP4-7, U2SURP, HTN3, HERC3

Decreased expression (286):
PARD6A, HOXD9, ATP5F1D, CYP4F2, FNDC4, CCDC85B, ASGR1, OSBPL2, NADK, ATP5F1E, AKIRIN1, HNF4A, MYBPC3, ZFYVE9, U2AF1, LMTK1, ADAMTS13, HSD11B1, A1CF, CASP5, PCSK1N, CLDN15, ALB, RBM38, C5AR1,
SREK1IP1, CAMK2N1, TACO1, G0S2, NENF, TSSC4, CRHR1, TMEM151B, PPCDC, CDC34, DMTN, MRPL46, AQP9, ACACB, IKBKG, SIGLEC5, MTCH2, PITX3, C2orf72, RPS15A, EMC9, MLXIPL, CNTN1, RPS21, LLGL2,
RHOB, ARRB2, FAM153A, SPAG11B, THOP1, RPS15, SHISAL1, BMP8A, NSUN3, PLIN1, SLC5A2, TRIM17, SMARCE1, PDXK, ARHGAP4, ARL4A, MYD88, AMBP, PRM2, CTDSP2, ANXA13, ANPEP, ADGRG3, OAZ2, OSGIN1,
ALDOB, CHPF, GIT1, ORM1, FZR1, CEP63, TWF2, PPP1R17, PAGE4, MMP9, GRK6, EMILIN1, APOA1, CPN2, OGDHL, TRIM25, ELP5, CRTC1, CIRBP, SNN, CYRIA, HOXD11, STK11, GSDMD, ARF5,
GPD1, MRPS31, MUC13, FKBP14, MTTP, B4GALT2, SNAPC2, LYRM9, CIDEC, ARFRP1, SGTA, NDST3, HGD, NXF3, MSL1, H1-0, PTH1R, AURKAIP1, ERF, CRYBB2, SNCB, RPS6KB2, F2, MAPKBP1, FGL1,
STIMATE, PHYHIP, ACADS, WASL, CDHR2, GPR137, CDH10, DUSP9, SLC2A8, CYTH3, MATK, P2RX2, CCDC9, PTDSS2, TM4SF20, RASGRP2, RNF122, TRIM15, AGGF1, GID8, GPR35, YBX2, REG1A, TMPRSS6, S100G,
VRTN, XPNPEP2, NR1I2, FABP1, IDUA, PLEKHG3, SEC23A, CXCL3, DCAF11, IREB2, FURIN, OXCT2, HOXC5, RFC2, PPFIA3, AQP7, CHMP4A, NTSR1, GUK1, PKD2L1, LIPE, FASTK, BTBD1, TCEAL2, ASIC4,
HIP1R, HSPB7, PRND, STOML1, LILRA3, SHCBP1L, F11, MTF2, SYT1, RABL6, GPR162, CDH17, CRYBB1, MISP, PLCH2, LSP1, MUC3A, EPS8L3, R3HDM4, CRYAA, FOLR3, FKBP6, GRAP2, IGFBP2, EPN1,
EIF4E2, REG1B, TIPRL, PIPOX, GP9, GPSM2, FPR2, UEVLD, BAAT, APOC2, GBX1, HNF1A, GALK1, ABCG5, MZT2A, SEMA6C, ZNF446, HAGH, SEC61G, ITPKA, CAMKV, ITIH2, PSD, MRPS11, MRPS7,
IP6K1, REEP2, DMRT1, NSMF, SLC3A1, BLTP2, GRAP, DKKL1, HOXD10, DAPK3, CD28, EFNB1, NR0B2, DPY19L1P1, TAOK2, ASIC2, DUT, TOM1L2, RAB8B, SERPINA4, PRKACB, LGI2, MFGE8, IDH3A, OGFR,
GCK, CARHSP1, RPS14, SMARCD2, GET3, ALDH4A1, TMEM106C, EXOSC4, POM121, GRB2, CYP4F3, ATP2B3, TEDC2, CYP27B1, MST1, SLC25A30, SAMD4B, ACTL7A, NUP85, DUSP8, DPF1, FLRT2, REG3A, NSG1, UGT2B15,
ZSCAN2, PIP5K1A, PPP2R2D, SLC66A2, VRK3, AGXT, ASIP, MIIP, DGAT1, YPEL1, CUX2

Gene list: BRD-K37684893
